Organism: Homo sapiens
Source: Enrichr library LINCS L1000 Chem Pert Consensus Sigs
Set type: genes differentially expressed after treatment with a drug or compound
Resource: https://maayanlab.cloud/sigcom-lincs/#/Download

Up-regulated or higher (243):
AACS, ACACA, ACAT2, ACSL1, ACSL3, ADIPOQ, AEBP1, AGR2, AKR1A1, ALCAM, ALDOC, ALOX15B, ALOX5, AMDHD2, AP1G2, APOD, ASNS, ATF4, ATXN7L3B, BASP1, BET1, BHLHE41, BTG1, C1RL, CALCOCO1,
CAPG, CBS, CCDC92, CCNG2, CD52, CD79A, CDK19, CDK2AP2, CDK5RAP3, CDKN1B, CEBPB, CETN2, CFB, CFD, CHAC1, CLGN, COL10A1, CRISPLD2, CRYBG1, CSTB, CTSK, CTSZ, CYP1B1, CYP51A1, DAPK1,
DBI, DCXR, DDIT3, DDIT4, DHCR24, DHCR7, DIP2C, DNAJC10, DPYSL2, DRAM1, E2F2, EBP, EDEM1, EIF1AY, EIF4EBP1, ELOVL6, ERBB2, ERG28, ESD, F5, FABP4, FADS1, FADS2, FASN, FDFT1,
FDPS, FKBP11, G6PD, GABRE, GABRP, GAS1, GCHFR, GFPT1, GLUL, GNG11, GPX3, GPX4, GRINA, HERPUD1, HMGCR, HMGCS1, HMOX1, HOXC6, HSD17B7, IDH1, IDI1, IL7R, INSIG1, INSIG2, IRS2,
ISLR, ITGBL1, KCNN4, KDELR3, KRT7, KRT81, L1CAM, LAMP1, LDLR, LDOC1, LIPA, LPIN1, LSS, LUM, MACROD1, MID1IP1, MKNK2, MLPH, MME, MMP11, MMP7, MOCOS, MRPS16, MSMO1, MTHFD2,
MVD, MZB1, NAGK, NEU1, NPC1, NPC2, NPIPA1, NSDHL, NUCB2, NUPR1, OAS1, OGT, ORAI3, OS9, PAN2, PCK2, PDE4DIP, PDGFRL, PDIA3, PDIA4, PDK4, PEG10, PGD, PHGDH, PIP,
PLAAT3, PLIN1, PLSCR3, PLXNB2, POU2AF1, PPOX, PPP1R3C, PRELP, PSAP, PSAT1, PSCA, PSPH, QPRT, R3HDM2, RAB5B, RABAC1, RAP2A, RARRES1, RBP4, RDH11, RFNG, RHOQ, RPS6KA2, RTN3, SC5D,
SCD, SEC24D, SEL1L, SFRP1, SGCE, SH3BGRL, SH3TC1, SHMT2, SLC19A2, SLC1A1, SLC1A4, SLC25A1, SLC29A2, SLC2A6, SLC35E2B, SLC38A10, SLC67A1, SLC7A1, SLC7A11, SLC7A7, SLC7A8, SOX9, SQLE, SQSTM1, SRC,
SRD5A1, SREBF1, SREBF2, SSR4, STAT6, STXBP2, SVIL, TBL1X, TECR, TFPI, THBS2, TIMP4, TKT, TLE5, TM4SF1, TM4SF4, TM7SF2, TMEM135, TMEM243, TMEM97, TNFAIP2, TNS1, TPCN1, TPP2, TRIB3,
TSC22D3, TSPAN8, TSPO, TSPYL2, TSPYL5, TTC3, UGT2B28, UPF3A, USO1, VPREB1, VTCN1, WASHC4, WBP2, WIPI1, XBP1, XPOT, ZFC3H1, ZNF706

Down-regulated or lower (245):
A2M, ABCB1, ABCG1, ACKR3, ADAM28, ADGRF5, ADGRL3, ADM, ADO, ADORA2B, ADRB2, AFG2B, AGT, AHCYL2, AKR7A2, ALOX5AP, AMPD3, AOC1, APOC2, AQP1, AQP4, AREG, ARHGDIB, ASRGL1, BTBD3,
BTG3, CA2, CAMK2N1, CASP7, CCDC86, CCN1, CCN2, CCNE2, CD93, CDC25A, CHI3L1, CKB, CLCA1, CLCA4, CLTB, CNOT4, COG2, CSRP2, CTR9, CX3CR1, CXCL8, CYP26B1, DACH1, DCP1A, DDX21,
DDX60, DLC1, DMD, DNAJA3, DNTTIP2, DSP, DST, EDN1, EFNB2, EGLN3, EGR2, EGR3, EIF1AX, EIF4E, ELL2, ELOC, EMC8, EMP1, EMX2, ENPP2, EPCAM, EPHA4, EPHB2, EREG, ESR1,
F2RL1, F3, FABP1, FABP5, FAM3C, FASTKD5, FCGBP, FEZ1, FGF9, FGFR3, FJX1, FKBP1B, FLNC, FOSB, FOSL1, FSCN1, GAD1, GCLC, GCLM, GFAP, GPM6A, GPM6B, GPR183, GPR37, GRAMD2B,
GRIA2, GRWD1, HAL, HBB, HBEGF, HEY1, HIGD1A, HLA-DQA1, HOMER1, HOPX, HS3ST1, HSD11B2, ID1, ID3, IER3, ING2, ITGA4, ITM2A, ITM2C, JAG1, JUN, KLF10, KLF4, KRT6A, LANCL2,
LAPTM4B, LAPTM5, LIMA1, LIMS1, LSM1, MAF, MAFF, MAMLD1, MAOB, MAP7, MAPRE1, MCL1, MECOM, MPPED2, MRTO4, MS4A12, MT1E, MT1F, MT1M, MT3, NCAM1, NDP, NDRG1, NFATC3, NID1,
NOP16, NOTCH1, NR4A2, NRCAM, ODC1, P3H2, PADI2, PEG3, PER2, PFDN4, PGBD5, PLAT, PLS3, PLXNA2, PNO1, PODXL, POLE3, POSTN, PPIF, PPP2R1B, PRDX2, PRPF4, PSMD6, PSTPIP2, PTCH1,
PTGER4, PTHLH, PTPN7, PTPRD, PTPRN2, PUDP, PUF60, PWP2, RAPGEF2, RBBP8, RBP1, RCAN2, REEP1, RELB, RGCC, RGS2, RNF138, RPP40, RRP12, RTN1, RTN2, S100A8, S100A9, SACS, SATB2,
SCD5, SDC2, SELENOP, SERPINI1, SIK1, SLBP, SLC26A2, SLC26A3, SLC2A1, SLC2A5, SMC1A, SOSTDC1, SOWAHC, SPARCL1, SPON1, SRGN, STK17A, STK38L, STOM, TEX10, TFF3, THBD, TKTL1, TLE4, TMSB15A,
TNFRSF12A, TPM4, TPRKB, TRH, TSC22D2, TSPAN12, TSPAN5, TSPAN7, TUBB2A, TUBB3, TUBB4B, TUBB6, UGT2B17, VSNL1, YRDC, ZBTB10, ZBTB43, ZG16, ZIC1, ZNF468

Set: CAM-9-027-3
